Organism: Homo sapiens
Source: Harmonizome dataset Tahoe Therapeutics Tahoe 100M Perturbation Atlas
Set type: drug perturbation
Association: gene-drug perturbation associations by differential expression of gene following drug perturbation
Measurement: gene expression by RNA-seq

Increased expression (100):
- ROBO2 (roundabout guidance receptor 2)
- PLOD2 (procollagen-lysine,2-oxoglutarate 5-dioxygenase 2)
- AKAP12 (A-kinase anchoring protein 12)
- PDE4D (phosphodiesterase 4D)
- BASP1 (brain abundant membrane attached signal protein 1)
- CMIP (c-Maf inducing protein)
- HNRNPA2B1 (heterogeneous nuclear ribonucleoprotein A2/B1)
- SAMD4A (sterile alpha motif domain containing 4A)
- THSD4 (thrombospondin type 1 domain containing 4)
- HNRNPH1 (heterogeneous nuclear ribonucleoprotein H1)
- DOCK4 (dedicator of cytokinesis 4)
- FMNL2 (formin like 2)
- WWOX (WW domain containing oxidoreductase)
- FLNB (filamin B)
- TRIO (trio Rho guanine nucleotide exchange factor)
- ARHGAP26 (Rho GTPase activating protein 26)
- DYNC1H1 (dynein cytoplasmic 1 heavy chain 1)
- ABL2 (ABL proto-oncogene 2, non-receptor tyrosine kinase)
- FAM107B (family with sequence similarity 107 member B)
- EXT1 (exostosin glycosyltransferase 1)
- FNDC3B (fibronectin type III domain containing 3B)
- HSP90AB1 (heat shock protein 90 alpha family class B member 1)
- SMOC1 (SPARC related modular calcium binding 1)
- GBE1 (1,4-alpha-glucan branching enzyme 1)
- WAC (WW domain containing adaptor with coiled-coil)
- ASPH (aspartate beta-hydroxylase)
- PRRC2C (proline rich coiled-coil 2C)
- ELL2 (elongation factor for RNA polymerase II 2)
- LOC102724023 (glutamine amidotransferase class 1 domain containing 3B)
- TOP2A (DNA topoisomerase II alpha)
- IER3 (immediate early response 3)
- HSP90AA1 (heat shock protein 90 alpha family class A member 1)
- RBM39 (RNA binding motif protein 39)
- PHLDB2 (pleckstrin homology like domain family B member 2)
- UBR5 (ubiquitin protein ligase E3 component n-recognin 5)
- ATXN1 (ataxin 1)
- GOLGA4 (golgin A4)
- CXCL8 (C-X-C motif chemokine ligand 8)
- IMMP2L (inner mitochondrial membrane peptidase subunit 2)
- MACF1 (microtubule actin crosslinking factor 1)
- RBM25 (RNA binding motif protein 25)
- SNX14 (sorting nexin 14)
- COPA (coat protein complex I subunit alpha)
- STC1 (stanniocalcin 1)
- NEBL (nebulette)
- CALM1 (calmodulin 1)
- LPP (LIM domain containing preferred translocation partner in lipoma)
- PTPRM (protein tyrosine phosphatase receptor type M)
- MCL1 (MCL1 apoptosis regulator, BCL2 family member)
- EGFR (epidermal growth factor receptor)
- SHANK2 (SH3 and multiple ankyrin repeat domains 2)
- ACTN1 (actinin alpha 1)
- NDRG1 (N-myc downstream regulated 1)
- NHSL1 (NHS like 1)
- RRM2 (ribonucleotide reductase regulatory subunit M2)
- KIF5B (kinesin family member 5B)
- ERRFI1 (ERBB receptor feedback inhibitor 1)
- KTN1 (kinectin 1)
- LDHA (lactate dehydrogenase A)
- YWHAB (tyrosine 3-monooxygenase/tryptophan 5-monooxygenase activation protein beta)
- CAVIN1 (caveolae associated protein 1)
- SYNE2 (spectrin repeat containing nuclear envelope protein 2)
- IL6 (interleukin 6)
- VCL (vinculin)
- NAP1L1 (nucleosome assembly protein 1 like 1)
- AGAP1 (ArfGAP with GTPase domain, ankyrin repeat and PH domain 1)
- EPAS1 (endothelial PAS domain protein 1)
- PRELID2 (PRELI domain containing 2)
- ATP2A2 (ATPase sarcoplasmic/endoplasmic reticulum Ca2+ transporting 2)
- RABGEF1 (RAB guanine nucleotide exchange factor 1)
- ZFAND3 (zinc finger AN1-type containing 3)
- SPTBN1 (spectrin beta, non-erythrocytic 1)
- RAD51B (RAD51 paralog B)
- EZR (ezrin)
- KCNMA1 (potassium calcium-activated channel subfamily M alpha 1)
- TRA2A (transformer 2 alpha homolog)
- ABCF1 (ATP binding cassette subfamily F member 1)
- SQSTM1 (sequestosome 1)
- EPG5 (ectopic P-granules 5 autophagy tethering factor)
- KMT2C (lysine methyltransferase 2C)
- NPM1 (nucleophosmin 1)
- PITPNC1 (phosphatidylinositol transfer protein cytoplasmic 1)
- HELZ (helicase with zinc finger)
- GLIS3 (GLIS family zinc finger 3)
- ACBD3 (acyl-CoA binding domain containing 3)
- RAB7A (RAB7A, member RAS oncogene family)
- UAP1 (UDP-N-acetylglucosamine pyrophosphorylase 1)
- FHIT (fragile histidine triad diadenosine triphosphatase)
- SMYD3 (SET and MYND domain containing 3)
- DST (dystonin)
- PPP2R5E (protein phosphatase 2 regulatory subunit B'epsilon)
- PTPRJ (protein tyrosine phosphatase receptor type J)
- BDP1 (BDP1 general transcription factor IIIB subunit)
- NBAS (NBAS subunit of NRZ tethering complex)
- ITGA6 (integrin subunit alpha 6)
- SLC35F3 (solute carrier family 35 member F3)
- EIF3A (eukaryotic translation initiation factor 3 subunit A)
- PRKCE (protein kinase C epsilon)
- SERPINE2 (serpin family E member 2)
- TBC1D8 (TBC1 domain family member 8)

Decreased expression (100):
GAPDH FTL GRAMD1B TMSB10 FTH1 RPL19 FGB TXNRD1 PABPC1 IGF2 EIF1 RPS21 RPL23 RPLP1 RPL8 PFN1 MKLN1 HSPA5 S100A6 RPS19 CFLAR NTN4 RPS5 HDAC9 RPS25
MAP1LC3B DENND4A EEF2 SCD UBC SLC2A3 RTN4 RPL4 RPS8 RHOA PM20D1 RPL34 RPS23 ASTN2 ASH1L SVIL ATP5F1B RPS2 HSP90B1 RPS15 PDIA6 S100A10 YBX1 CITED2 RPL36
LOC112694756 PPDPF RPL28 PKM GNAS FAU CYRIB LGALS1 SEMA3C CDK2AP2 OSMR EEF1G FOSB RPS6 MTHFD2L NAMPT OSBPL9 SERF2 BMPR1B CHN1 RPS16 RPL11 RPS20 AFTPH RPS29
AP2B1 RPS14 CD99 MTMR3 PTP4A1 SLC7A11 RPL35A SRGN LMNA RPL32 RPS27 WASF2 RPS11 TAGLN2 CAPZA2 S100A9 RPL37 COX4I1 EIF3H RPL5 MTHFD1L SMAD2 HMGA1 TMEM123 RPL7

Set: Lumateperone (tosylate)_NCI-H2030
Lumateperone (tosylate) perturbation in NCI-H2030 cell line (Tahoe Therapeutics)
